GSE171837 3 V 2 BORTEZOMIB HUMAN (part 2 of 2)
Homo sapiens, Enrichr library RummaGEO DrugPerturbations 2025

Study: GSE171837
Set type: genes differentially expressed after treatment with a drug or compound
Resource: https://rummageo.com/

Down-regulated or lower, continued:
TMEM200A, EXOSC5, R3HDM1, PHETA2, SRMS, DGCR8, SC5D, PFKL, METTL8, ITPRIPL1, OXCT2, STXBP1, PRDM1, SFXN2, IFNG, MGAT4A, PMEPA1, SLC5A6, SLC25A23, PALS2, CXXC4, PMM2, RAB11FIP2, BCL2, SNX3,
SSTR3, AVEN, IFNAR2, CAMKK1, EHBP1L1, TMEM150A, STX10, TMA16, TANK, ZDHHC8, PTK2B, SIGLEC6, DTD2, ATP13A1, PDF, PERP, CPSF6, RAB11FIP1, EIF5A2, DAZAP1, RALGPS1, CDC16, UVRAG, USP34, BCR,
FASTKD3, DUT, PAK1IP1, FASN, ISG20L2, URB2, PPTC7, UQCRFS1, FBL, BAG5, DGKE, RHOH, TNFRSF17, HDHD2, TAF11, PTBP1, GABRA3, PRPS2, EMP3, HMOX2, SLC35C1, CSPG5, NME4, MICAL1, ARL2,
SEC14L3, BRD10, ZNF738, GRK5, CSPP1, VPS26B, PITPNB, PSEN2, ST6GAL1, SLC37A1, MAGEC1, PDZD8, NOLC1, CTBP1, SCN3A, TARS3, CAMK1D, MYB, TOMM6, FAM50A, AMPD1, MRPL34, LIFR, BCL11A, MTMR1,
GINM1, SNX14, ZNF791, MTMR10, NEU3, DENND1C, CDKN1B, FAM162A, PRKRA, NOL7, HNRNPF, TNFRSF10A, IQSEC1, CTSA, SLC35E2B, SLC66A3, FCHO1, SUN1, SNX17, ATP5PF, ANKS6, DCBLD1, ANKRD46, MOB1A, GALNT10,
NANOS1, MAP3K5, ATP5MK, PPAN-P2RY11, CAMKK2, THEM4, FGR, SYNE3, TAB2, ABCC1, ZNF85, ATP5MC1, RNF170, PLXNC1, PTGER4, ABCC4, CD180, VARS1, DPH2, ZNF800, PAXIP1, FHIT, MUSK, CAMK4, HOMER1,
RAC2, RPRD1A, MECR, MEGF8, RFLNB, TMCC3, DENND4A, CARM1, MRPS10, ZSWIM7, PIK3AP1, EML4, NUDCD1, MAP4K1, SVIP, MLLT10, MSI2, TBC1D4, STK26, MYLK, TRIAP1, PARVB, DPEP2, ARHGAP23, PPARGC1A,
NKRF, PTPN7, GAS2L1, WSCD1, ZNF275, PIK3R2, DLAT, RBM44, CCM2, SPIB, MCMBP, KCNQ1, CD58, HGH1, UNC13A, CD164, PRMT1, UTP18, TRAK1, POLR2F, MFNG, XIAP, GAR1, SRRD, HIVEP1,
MCTP2, UTP15, ITGB8, CHST15, HACD2, EEA1, DDHD1, PLEKHO1, FDPS, TIMM8A, ETS1, PPP5C, PDCD7, FBH1, NADK, EID1, EFR3A, CARNMT1, USP49, PITRM1, SLC39A4, S1PR2, PTPN6, XPO5, ASAP1,
RNASEH2B, SNX4, REPS1, MIOS, AKAP8, RNF139, TASOR, CLPTM1, MYO1F, ID3, UBE3D, COQ3, PPP4R3A, ABHD15, GRPEL1, LMBR1, NLRC5, SETD6, RCSD1, MAPK15, HYCC1, POLR3K, MSL1, TCTN1, WRNIP1,
IQCE, ATAD3B, TOMM20, ZIC2, MAP3K4, ARHGEF1, MYO1D, CFL2, TAPBP, RNASEH1, CDV3, TARP, PRR7, IRAG2, YWHAH, ST3GAL3, VPS9D1, KDM5B, RASA4, RGS14, TCF7L1, HOOK2, STRADB, HOMER3, RPS6KL1,
PM20D2, PLIN4, CDH17, DDX41, RAB4A, PSMB9, IL6R, LOXL4, HDDC2, STARD9, RPF2, DUS1L, TPST2, SEMA3G, RPIA, UHRF2, CCT6B, AFG3L2, AUTS2, ZNF587, RASSF3, CBFA2T3, PPP2R5D, RASGRP3, TEX2,
UFL1, NNT, ATP6V1C1, HMGN3, ECHDC1, PCDHB11, PSMB8, LARS1, GPRC5D, DIPK1A, XXYLT1, VAV2, MAPKAP1, TIMP1, MTCH2, PYGO2, GRM3, RAP1GAP2, ENTPD5, ZBTB18, TXNDC17, SLC6A6, SH3BP5, UBE2J1, DOT1L,
NFYA, WDR43, CSK, ARHGAP33, LRP5, DDX19A, INTS9, TMEM184B, KANK1, PORCN, IRF2, RUBCN, TNFRSF1B, ATP2A3, ENAM, RAB4B, PIP4K2B, CHD7, ASCC3, DOCK8, REXO4, UBL5, MYBPC2, SUGP2, CMTM4,
TERT, INPP4A, TGOLN2, ZFP64, PPP2R1A, FBXO9, PDE7A, IGFLR1, LRRC14B, FAM111B, CHST4, KDM1B, GJA1, FKBP5, PLGRKT, HLA-DRB1, ATP13A3, FCER2, TNRC6C, MYC, SLC27A4, ACTR5, CCDC69, ACSF3, ARB2A,
INSR, SLC9A7, GALE, SRPRA, BLTP2, HMGN1, PLEKHJ1, SPG21, IFNAR1, SLC38A5, KIAA2013, CELF2, FBXL20, MDM4, C12orf57, XYLT1, NDST2, ENTPD6, ACADSB, SOAT2, MAN2C1, ANKRD37, KIF5A, MIA3, VPS35,
ANKRD33B, SLC60A2, TMEM231, SOS1, MOGAT3, ARV1, TAF4B, SHLD2, HGSNAT, MYO1G, GEMIN5, FCMR, ST3GAL1, LTV1, CACNG8, XRCC5, SLC19A1, ISYNA1, BCL2L11, FAM3A, FOXD1, SECISBP2, DKC1, IGF2BP1, CD2AP,
CRACR2A, KPNB1, GNB1L, UPF1, HOMER2, LPCAT1, PRKD2, JAK3, GTF3C6, ZMAT3, NTHL1, PTP4A3, ZNF22, GK5, IRAK1, GNPDA1, NDUFV2, RUFY1, TBCC, BRD9, GNE, KIAA0930, TUBG1, LNPEP, TMEM255B,
SKI, NREP, SH2D5, LDLR, PET117, LRFN4, TNFAIP3, EIF3B, ETV6, KLHL23, HEMK2, NUGGC, PIGU, F8A1, CHCHD6, TMC8, IRF4, AFDN, RAB36, POLR1D, YIF1A, PAQR8, KANK2, PAICS, UBE3C,
GARNL3, EPB41L1, FCHSD2, HLA-DMB, HEATR1, QTMAN, NOL4L, ENTR1, PLD6, H6PD, FAM216A, SERPINA2, PRDX4, APEH, NCLN, CDK5R1, TRAF3, DPY19L3, ICAM5, RGPD6, POLH, UHRF1, ACBD6, CHST12, MLXIP,
TMEM131L, GCDH, DDX18, SYNPO, ZFYVE9, MAPK13, EPOP, MZF1, MINPP1, LYRM2, GAS6, MMS22L, ST8SIA4, POLR2I, VPS28, GOLGA8T, GPR160, ARID1B, GAS7, PDE4A, CACNA1A, NECTIN1, GALNT12, BAG1, PCYT2,
MEF2C, BRWD1, SLC4A8, UBIAD1, ZMIZ2, NAPEPLD, GLT8D1, MAN1A1, TP63, TMEM203, ANO8, FAM20B, SIRT5, ZDHHC23, CHMP7, ESF1, MRPS34, UBASH3B, TMEM223, MFSD12, DHX33, LRRFIP1, TBC1D9B, RPL7L1, TASL,
GSPT1, EMC2, WDR36, MTA2, CELSR2, DDN, POLR1B, WDR12, ADSS2, LEPROTL1, PRKCB, MALT1, GNG7, ANKS1A, BMPR2, JAKMIP1, SLITRK2, AMZ2, URI1, TLR7, PALD1, TSR3, MTRF1L, STK17B, ICAM2,
PACS2, ERLIN2, FASTKD1, SLC38A10, WDR4, DAG1, DVL1, KLF13, SOX12, CXCR4, NCOA1, LDAH, DOCK2, BTG2, TSPOAP1, KCTD12, DDR2, MTERF3, FNBP1, RBL2, CALM2, SMOC2, MANEA, PHACTR1, ATP1A3,
RRAGD, RSAD1, GOLGA7B, RBBP4, MRTO4, CHMP2A, GJA3, DTX4, REPIN1, GNB1, LARGE1, SCMH1, NME1-NME2, TBC1D5, XKR6, SMARCA4, ZBTB2, FBXO28, MCRIP2, ELL2, ZMIZ1, TMEM250, ANKH, ADAM23, TRIM9,
FLNA, SERBP1, CORO1A, CLEC2D, TRAM2, ERMARD, TEX264, PDCD11, ILF3, ZNF507, STYX, NUDT19, PUS1, PIGM, IMPDH1, SMPD3, SRSF7, GART, TSHZ1, CD48, THNSL1, HMGCS1, CHSY1, BICD2, GSE1,
ANKRD40, TMEM9B, RRP9, HLA-DPA1, NAV1, GOPC, SIPA1L3, OGDH, MRPL12, ARHGAP45, DENND11, CCND2, CRYBG3, RDH13, FANCE, CPNE7, GPX4, RBM3, ARMC6, SSBP4, EIF2B3, UBAP2L, TMTC4, C1GALT1, DDI2,
HSD11B2, BRI3BP, TCEAL9, RASGRP2, EVPL, GRID2, NEURL4, ANKRD12, SEH1L, COMMD3, VPS4A, TBPL1, HDHD5, SRSF3, PRKAR1B, ICMT, TMEM230, ARHGEF12, GFUS, SYNGR1, MAST3, MLLT3, MDN1, LRWD1, HMCES,
TSEN34, ACOD1, DGKD, SEMA3C, PFDN6, PHF20, WDR89, PARP9, WDR35, LOC102724428, TMEM183A, KHK, SUB1, FOXP2, HLA-DQA1, OPLAH, CPNE1, ENDOD1, CUTC, DHODH, OGG1, QKI, TBL1XR1, DDX56, FAM78B,
PDCD2, ZNF608, SOD2, NIP7, PSMG1, AKT1, PINX1, TXK, RNF19A, HBS1L, MAGEA6, NDST1, UBE2G2, SESN1, SLC38A12, CHKA, NDUFA3, MTFR1L, FBXL4, SPAG9, ADCK1, SNX18, EPHB4, HNRNPUL2, APBB1IP,
RER1, ANO9, RAB8A, ZMYM3, ERGIC1, SLC25A1, IFITM1, TBC1D25, INPP5F, GPR15, SLC39A8, CMIP, BAK1, KLF2, HDAC2, FAM178B, KCNA2, FLNB, PEG10, ELAVL1, KRI1, CAPN12, UBE2N, CTNNA2, SF3B5,
TRIM8, CHAMP1, ZBTB44, FARSA, PTGES2, RYBP, BTN3A1, ARMC1, PPP1CC, UAP1, PIGX, SAMD10, PLEK, RHOBTB2, PNPLA6, GBP2, SEPTIN3, GNPTG, SRSF2, MTRES1, CAMKV, NOL6, PFKFB2, BRCC3, RALGDS,
ITPR3, BEND3, CYCS, IL16, RUNX2, MAN2A2, MTMR12, PLVAP, MED13L, ABCB10, COMT, RNF214, ERICH1, TM7SF2, ANKRD27, MYCBP2, ARL4C, EML6, NR2C2AP, CMTR1, CBX3, PPM1A, RHOT2, PUM2, PWP2,
CTSH, SIAH2, CALHM2, STX2, TRIM14, SLCO5A1, BMP8B, SRSF1, MEMO1, MIPEP, C8orf33, SH3PXD2A, MRPL4, FAM222A, GAGE12J, DTX3L, CUX2, LYN, ARL5A, DPYSL4, C1orf174, UBR5, MBNL1, MAN2A1, HNRNPA3,
KCNC4, MAGEA1, CSE1L, QTRT1, RHBDD1, OMA1, CHCHD7, RASA3, TULP4, GFOD1, DUSP22, CLCN2, ZNF341, DDX17, RCCD1, TRAPPC6A, C6orf120, DICER1, RGCC, USP6NL, KLF10, TXLNG, ALG2, UBAC2, BCLAF1,
APIP, DENND10, VAC14, CFAP126, GNPNAT1, TSLIG3A, NRAS, SLC29A1, TMEM165, STK11, PPP1R9B, ZNF146, ZNF276, TRIM65, ZNF217, PKN1, MEGF9, TET1, CEBPZ, ACACA, MCM3, MCM4, HNRNPK, PRDM15, CDK6,
CNBP, LMNB2, NBPF15, NRG2, CD320, ARID5A, RFFL, ACAP1, FOXRED2, USP7, PPA1, UQCC2, WDR27, DOK3, USF2, MEX3D, POLR3H, FBXL17, NFE2L3, NOP14, YIPF2, TNFRSF19, SLC25A3, NCBP2, ADAM10,
GNAZ, LONP2, SCD, SCAP, ANKRD16, DOCK9, CNTNAP1, NUP210, SLC35E1, DMXL2, IFNLR1, SLC25A46, SH2B2, DIMT1, PRMT7, ATXN1, TIAM1, KISS1R, BMP8A, VKORC1L1, PTHLH, DGKH, ORAI2, FAABTP, FRMD6,
TRAM1, PPFIA3, MAK16, SCART1, CDKN2C, SHPRH, FGFR1, UNC13C, GCSH, WHRN, CCDC61, UBQLN4, IGIP, RRP36, SLC25A15, ZHX3, IMPDH2, KCNA3, RAD51D, CCDC141, MRPS17, ADAMTSL4, STS, AZIN1, DHX9,
CCDC124, UBL4A, TBCB, VARS2, SQLE, NIN, CBLN2, TRIM56, SLC39A7, CYP51A1, LRIG3, HOXB9, CNOT6L, KAT2A, TGFB1, SLC1A4, SPOCK2, AP2A1, PCM1, MAGEA9B, SAMD1, WNT5B, LYL1, PUS7, FLOT2,
ATRN, ALDH5A1, NKAIN2, C9orf78, LDHA, OSGIN2, GRK6, BYSL, POMGNT1, CCDC88A, DENND3, ATP11C, EFHC1, INSIG1, FYTTD1, RPL17-C18orf32, SLC35B4, LEMD2, P2RX5, TNFRSF11A, IKZF1, MINAR1, RALGPS2, BCOR, NOP9,
UTP20, AGO2, MCL1, ZBTB12, SMPD2, FKTN, PNKP, DLG1, SMIM11, TTYH2, TIMM50, P2RY10, R3HDM2, EIF2AK2, SLC9B2, ZMYND11, HMGCR, DHX37, TMEM181, PIGW, TSPYL5, SRF, LRP8, ANKLE1, EIF4G1,
EZR, SLC12A9, ELK4, SERPINE2, TPCN2, KLHDC3, HLA-DRA, EHMT1, TMEM68, SARM1, DOP1A, PODXL, PALM2AKAP2, FIS1, SMG5, ABCC10, TFDP1, NEK6, CPEB4, SLBP, C21orf91, RIOX2, USP25, TRDMT1, STUB1,
NUB1, SP3, BMP2K, TBCD, EXOSC6, FDXACB1, DDX51, CREB3L2, COA4, ADGRA2, SRRM5, VAV1, MMUT, ITGA4, P2RY8, SLC25A4, MRPL24, PHIP, RBFA, NAXE, SELENON, UBTF, ANKRD13B, S100PBP, OPA3,
PREX1, SLC15A4, NDUFAF6, NUP43, ERC1, GLS2, INPP5D, PPP3CC, C11orf24, AFF1, UTP14A, ACLY, UBE2V2, MFHAS1, GNL3L, DCAF17, RBM15, KLHL42, FYCO1, ARHGEF18, ZNF623, PRKD3, SSBP2, NIPSNAP2, HLA-DQB2,
CD59, MSMO1, IL27RA, NUDT22, GALNS, SYNGAP1, RORA, AKAP1, CITED2, KIAA1958, RAD50, POLR1A, IRF9, HMGN4, TNFRSF10D, BPNT2, GBP4, DHX15, OSTM1, DCAF4, PPP4R3B, FBXO41, FAM174C, NUS1, UTP3,
TTLL12, CCDC138, AHNAK, TMEM64, NT5E, IGSF9B, ZNF706, NAT10, XBP1, PMS2, NLRP5, DCAF13, MTA1, E2F1, ESYT2, USP18, AMER1, LYAR, PHB1, YLPM1, ALMS1, NLN, LAIR1, RNF208, SPCS3,
CORO1B, TMEM120B, DCC, NCR3LG1, THEM6, SMIM8, TUG1, WDR3, REV3L, ARFGEF2, SIMC1, TARBP1, SNAPC3, ARHGAP31, NHERF2, MCRIP1, POMT1, HVCN1, NDUFAF4, IDI1, EEF1E1, DDX10, SLC24A3, BIRC3, NPR2,
POLR2D, CENPV, TRIM25, EGLN1, PRPF31, TFRC, CTSC, FNDC3B, SOX5, WWC3, WEE1, TTC3, XYLB, PAFAH1B3, SNX25, RPS6KB2, VPS54, SLC44A1, LYSET, ADGRG5, ACSL4, AFMID, TUBGCP4, ZBTB9, ICOSLG,
PLEKHH3, FAM120A, EIF3G, PMVK, NRROS, GBP1, STRBP, PPP1R2, ZNFX1, POU2AF1, PREB, FDFT1, GATD1, TSEN2, MSH6, CNN2, HEG1, TMEM38A, PHLPP2, DGAT2, UROS, ATOX1, ATIC, GLRX5, KCNJ1,
TASOR2, GM2A, E2F2, NOM1, NAA15, ARHGAP5, SFXN1, IFFO2, C4orf50, ZDHHC11, SLC25A32, GTF2I, HIVEP3, SHISA5, IDH3A, PNO1, IL4I1, RRS1, SEC14L1, MYBBP1A, FLII, SPAG6, SLC25A5, CAPN2, BNC2,
GPD1L, LYPLA1, MIB2, GRAMD4, MARS2, WWC1, CPNE3, TBC1D7, ATAD1, TXNDC5, RIN3, IPO4, CTXN1, HLA-DRB3, LRRK1, CDCA7, QARS1, GLDC, ALG1, PTGR3, ARHGEF3, ZNF652, DPH6, CDON, SERGEF,
COX16, CSGALNACT1, NEIL2, HEATR3, UNC93B1, DENND5B, PANK3, GLCCI1, SH3YL1, ARMC10, PRR5, SLC29A2, ADARB1, DDX46, PDCD5, EIF3K, NETO2, ZNF395, ADCY8, BOP1, SSB, NCOA3, SFMBT2, ITGA6, DGCR2,
CFAP97, LOXL2, HLA-DOA, ZNF239, CORO1C, SUV39H2, HDAC4, CCNE1, ANAPC5, MTIF3, CAMK2D, BCAT2, TEC, SACS, MLH3, ASPH, DPP7, SCAF8, MTCL2, TBC1D14, ICE1, SLC25A12, COTL1, ADAM22, SETBP1,
SEC16A, TTC13, DPP8, RASA4B, SRP72, UXS1, SLC7A6, AKT2, NT5DC1, ZMYND19, THAP12, CLYBL, SLC25A19, ZNF584, POLG2, CERK, ZNF318, UBA2, PDPK1, AHI1, RAB11FIP3, MIMS2, UBXN2A, DAD1, CD79B,
PIP4K2A, RIPOR2, RBIS, NAA10, MYL12A, HLA-DMA, IKBKB, RAD23A, PRKDC, CIITA, WDR5, PCMT1, SLC16A7, SPPL2B, IFI30, TP53INP1, C1GALT1C1, SSR1, SCAMP1, CD37, PIP5K1B, PABPC1, SERINC5, TRMU, EPS15L1,
ZNF783, RAB30, TRPC4, NUP155, NUDT3, E2F5, VDAC1, C16orf54, MYPOP, KLHL6, ARHGEF2, CHST10, BOLA3, UHMK1, RRP1B, PATZ1, PITPNM2, UBAC1, LPCAT4, PLCG2, CIRBP, MTCL1, TMC6, HECTD4, RAPH1,
A4GALT, U2AF2, HOOK3, UBE2E1, SMCHD1, BST2, IMMP2L, XPO6, PEX5, GTF2A1, MOB3A, DHCR24, UCHL5, POLR1G, GRSF1, TMEM168, SRPK1, RAP1A, CYFIP2, CCSAP, BDH1, DIXDC1, TNFAIP8, DNMT1, LMF1,
ACAP3, PHF10, DIS3L, UNG, MS4A1, SDHAF3, CLPTM1L, PDCD2L, TSPAN4, RHBDL1, PRR12, MORC2, TRPV2, FARSB, SEPHS1, CISD3, CCNY, GOLM2, NFATC2, SYNCRIP, ANAPC1, ARPC5L, ZBTB24, C19orf12, COLGALT1,
CRCP, PARP10, SHFL, TPM4, CHID1, MAGEC2, EDEM3, SPIDR, RPS10-NUDT3, VMA21, TNFRSF18, PNISR, MXI1, WDR46, BTN2A2, MPC1, ACKR4, RABEPK, ATP8A1, URB1, ADAM19, WNT10B, ELOF1, TOMM40, SCFD2,
UQCC5, SF3B3, SLC35A1, WNT10A, STAT1, TCTN3, FAM13B, RHBDF2, E2F4, VPS52, RAB3A, SNRPE, SLC25A43, AP1S3, SEMA4A, DDX3X, ZNRF2, TWNK, MX1, SON, COMMD3-BMI1, DGKZ, PPP3CB, DUSP7, ALPK2,
TNPO2, RO60, ECHDC2, ZNF398, CNNM3, SOX4, FZD9, CRTC1, STAT5B, C5orf24, ADAMTS10, ATL3, BMP6, GTF2H5, PPM1L, CUL9, DHCR7, FBXO5, PCNX1, FOXO3, CAPRIN1
